Set: Neratinib_A-172
Species: Homo sapiens
Database: Harmonizome dataset Tahoe Therapeutics Tahoe 100M Perturbation Atlas
Description: Neratinib perturbation in A-172 cell line (Tahoe Therapeutics)
Set type: drug perturbation
Association: gene-drug perturbation associations by differential expression of gene following drug perturbation
Measurement: gene expression by RNA-seq

Increased expression (100):
IGFBP3, TMSB10, SPARC, COL8A1, B2M, FBN1, FTH1, HSP90AB1, LDHA, SERPINE1, ZFP36L1, BHLHE40, HSPA5, ANXA2, SUCNR1, S100A6, TAGLN2, HLA-E, CANX, CALR, HILPDA, IFITM3, MARCKS, MSI2, IFITM1,
MEIS2, ZC3HAV1, GOLGA2, NAP1L1, CRIM1, PTMA, COL1A2, ERO1A, SERPINE2, MYADM, FTL, LOX, UBC, FNBP4, KCNQ5, IFIT2, COPA, GARS1, GOLGA4, ADM, HSP90B1, RAB1A, PCBP2, PABPC1, SOX9,
PDIA6, LOC112694756, TPM4, SOD2, EIF1, ATP1B1, PPP1R15A, ENO1, MBNL2, HDLBP, SAMD9, YWHAG, PHLDA1, AXL, JUN, DKK1, RAB14, TTC3, VMP1, RAB18, CBX3, MT2A, COL5A2, HSP90AA1, TPI1,
SMIM44, HSPB1, WAC, ARF4, CALU, MXI1, UBE2R2, DDX1, RNMT, RSAD2, ARL6IP1, SRRM2, MRPS6, FNDC3A, MBNL1, CXXC5, MORF4L2, IGFBP6, MATR3, PGK1, PRRC1, ITM2B, DDIT4, PMAIP1, RAB2A

Decreased expression (100):
- VIM (vimentin)
- DCBLD2 (discoidin, CUB and LCCL domain containing 2)
- AKAP12 (A-kinase anchoring protein 12)
- PLAT (plasminogen activator, tissue type)
- KCNMA1 (potassium calcium-activated channel subfamily M alpha 1)
- PODXL (podocalyxin like)
- NDRG1 (N-myc downstream regulated 1)
- TRIO (trio Rho guanine nucleotide exchange factor)
- NAV1 (neuron navigator 1)
- CD44 (CD44 molecule (IN blood group))
- GAPDH (glyceraldehyde-3-phosphate dehydrogenase)
- SLC39A11 (solute carrier family 39 member 11)
- NAV2 (neuron navigator 2)
- CDH13 (cadherin 13)
- FLNB (filamin B)
- PRELID2 (PRELI domain containing 2)
- ERRFI1 (ERBB receptor feedback inhibitor 1)
- FNDC3B (fibronectin type III domain containing 3B)
- RUNX1 (RUNX family transcription factor 1)
- SIPA1L3 (signal induced proliferation associated 1 like 3)
- SEPTIN9 (septin 9)
- PBX3 (PBX homeobox 3)
- RHOBTB3 (Rho related BTB domain containing 3)
- CACNA2D3 (calcium voltage-gated channel auxiliary subunit alpha2delta 3)
- COL5A1 (collagen type V alpha 1 chain)
- HIVEP2 (HIVEP zinc finger 2)
- AGAP1 (ArfGAP with GTPase domain, ankyrin repeat and PH domain 1)
- PALM2AKAP2 (PALM2 and AKAP2 fusion)
- ASPH (aspartate beta-hydroxylase)
- SMYD3 (SET and MYND domain containing 3)
- EGFR (epidermal growth factor receptor)
- ITGA2 (integrin subunit alpha 2)
- KLF7 (KLF transcription factor 7)
- LRRFIP1 (LRR binding FLII interacting protein 1)
- FSTL1 (follistatin like 1)
- EFNA5 (ephrin A5)
- AHNAK2 (AHNAK nucleoprotein 2)
- AUTS2 (activator of transcription and developmental regulator AUTS2)
- ABCA1 (ATP binding cassette subfamily A member 1)
- MYOF (myoferlin)
- ARHGEF10 (Rho guanine nucleotide exchange factor 10)
- HDAC9 (histone deacetylase 9)
- ANKRD36 (ankyrin repeat domain 36)
- SPTBN1 (spectrin beta, non-erythrocytic 1)
- STC1 (stanniocalcin 1)
- PSD3 (pleckstrin and Sec7 domain containing 3)
- DPYSL2 (dihydropyrimidinase like 2)
- SPTAN1 (spectrin alpha, non-erythrocytic 1)
- CLTC (clathrin heavy chain)
- SVIL (supervillin)
- BACE2 (beta-secretase 2)
- SBF2 (SET binding factor 2)
- DST (dystonin)
- VOPP1 (VOPP1 WW domain binding protein)
- WWTR1 (WW domain containing transcription regulator 1)
- SMG1 (SMG1 nonsense mediated mRNA decay associated PI3K related kinase)
- FBXL7 (F-box and leucine rich repeat protein 7)
- AFF3 (ALF transcription elongation factor 3)
- LAMC1 (laminin subunit gamma 1)
- CD99 (CD99 molecule (Xg blood group))
- AGPAT5 (1-acylglycerol-3-phosphate O-acyltransferase 5)
- MTSS1 (MTSS I-BAR domain containing 1)
- FER (FER tyrosine kinase)
- ESYT2 (extended synaptotagmin 2)
- HNRNPH1 (heterogeneous nuclear ribonucleoprotein H1)
- ANKRD11 (ankyrin repeat domain 11)
- DLG1 (discs large MAGUK scaffold protein 1)
- SLC22A23 (solute carrier family 22 member 23)
- ADAR (adenosine deaminase RNA specific)
- ZMYND8 (zinc finger MYND-type containing 8)
- MPRIP (myosin phosphatase Rho interacting protein)
- ANKRD12 (ankyrin repeat domain 12)
- PRKCE (protein kinase C epsilon)
- CDC42BPA (CDC42 binding protein kinase alpha)
- CRYBG3 (crystallin beta-gamma domain containing 3)
- GNB4 (G protein subunit beta 4)
- MDM2 (MDM2 proto-oncogene)
- HS3ST3A1 (heparan sulfate-glucosamine 3-sulfotransferase 3A1)
- MACF1 (microtubule actin crosslinking factor 1)
- STK10 (serine/threonine kinase 10)
- MYO9B (myosin IXB)
- MYH9 (myosin heavy chain 9)
- RPS6KA2 (ribosomal protein S6 kinase A2)
- RPL37A (ribosomal protein L37a)
- TDRD7 (tudor domain containing 7)
- ASAP1 (ArfGAP with SH3 domain, ankyrin repeat and PH domain 1)
- MAPKAP1 (MAPK associated protein 1)
- OSMR (oncostatin M receptor)
- S100A10 (S100 calcium binding protein A10)
- ARFGEF3 (ARFGEF family member 3)
- AVL9 (AVL9 cell migration associated)
- ITGA3 (integrin subunit alpha 3)
- NPC1 (NPC intracellular cholesterol transporter 1)
- HIVEP3 (HIVEP zinc finger 3)
- ATP13A3 (ATPase 13A3)
- FAM219A (family with sequence similarity 219 member A)
- MSN (moesin)
- IMMP2L (inner mitochondrial membrane peptidase subunit 2)
- CAPN2 (calpain 2)
- DDX60L (DExD/H-box 60 like)
